Organism: Homo sapiens
Source: Harmonizome dataset LINCS L1000 CMAP Signatures of Differentially Expressed Genes for Small Molecules
Set type: small molecule perturbation
Association: gene-small molecule associations by differential expression of gene following small molecule perturbation
Measurement: gene expression by L1000 assay

Increased expression (34):
1060P11.3, ADGRF5, AKR1B1, AQP3, CCND3, CEBPD, CHIC2, COMP, CPM, CRIP1, CYB5A, CYP4B1, DDIT4, EFEMP1, FKBP5, GADD45B, IGFBP7, KLF9, MAOA, NFKBIA, NOL3, PDE2A, PER1, PPIC, RAB25,
S100A10, S100A8, SERPINE1, SFTPC, SFTPD, SLC16A3, TIPARP, TSC22D3, ZBTB16

Decreased expression (30):
CHRM3 APOA1 DEFB1 LYZ GLIPR1 BHLHE41 MMP10 CANX ID4 APOA2 CBLB NTRK2 CA2 ZMIZ1 SFRP1 MMP9 MAGEA6 CRISP3 SOX9 TFRC ASCL1 RPL38 WT1 MOK CCR7
IGFBP3 ADGRG1 PROM1 C6orf62 MAGEA12

Gene set: BRD-A35108200_Dexamethasone_HA1E_24.0_h_10.0_um
